Organism: Homo sapiens
Source: Enrichr library L1000 Kinase and GPCR Perturbations
Set type: genes differentially expressed after knockdown, knockout, mutation or overexpression of the named gene
Resource: https://clue.io/

Up-regulated or higher (300):
AANAT, ABCD4, ABHD6, ABO, ACKR1, ACOT7, ACSM5, ADGRL1, ADRB2, AEN, AGRP, ALCAM, AMBN, ANP32B, AOC4P, APOH, APOOL, ARF4, ARHGAP15, ATN1, ATP5MJ, B3GALT5, BBC3, BBOX1, BCL2L2,
BCR, BIN3-IT1, BIRC2, BORCS6, BPTF, BRD7, BTBD7, C11orf16, C14orf93, C1QTNF1, CABIN1, CACNA1B, CACNA1E, CBL, CBY1, CC2D1A, CCT6B, CD2, CD27, CD5, CDC40, CDH3, CDKL3, CENPM, CENPT,
CEP76, CHRD, CLBA1, COLEC12, CPVL, CRYBB2P1, CRYL1, CSF2RA, CTLA4, CTRL, CYP2C8, DCAF4, DDX18, DENR, DGAT1, DNASE1, DPH2, DSCC1, EAPP, EBF2, EEF1AKMT2, EFNA4, EIF3M, EIPR1, ELN,
ERI2, FAAH, FAM110D, FAM153A, FAM76A, FANCA, FASTKD4, FBXO42, FKBP14, FMR1, FRAT1, FRS3, G6PC1, GEMIN2, GFER, GFRA2, GGA1, GGTLC2, GOLGA1, GOLGA6A, GORASP2, GOT1, GP1BB, GPER1, GRM1,
GSK3A, GSTZ1, GTPBP1, H4C2, HACL2, HADHA, HDAC4, HEMK2, HFE, HMGA1, HNF1B, HNRNPH3, HOXA3, HOXA7, HOXB5, HOXB9, HRG, HSD17B7, HSF2BP, HSPG2, HUWE1, IBTK, IGFALS, IL16, INPP5K,
INSIG1, IPO8, IQGAP1, ITGAX, KAT6B, KATNIP, KCNIP1, KCNIP2, KHDC4, KIF3B, KLHL26, KLHL28, KLK14, KRT75, L2HGDH, LAMA1, LARP7, LINC01558, LIPE, LMF2, LOC100506571, LOC339290, LPGAT1, LRRC36, LRRC61,
LSM2, LZTS3, MAP2K5, MAP4K1, MATN1, MEGF8, METTL8, MINK1, MMACHC, MOK, MPHOSPH6, MRPL35, MRPS18B, MRTFA, MT1G, MTF2, MTFR1, MTHFD2, MTHFR, MYCL, NCK1, NDC1, NDOR1, NDRG2, NDUFAB1,
NFATC3, NIPAL2, NOL12, NOTCH1, NUDC, NUDT21, NUP42, OR3A3, OR5I1, OSBPL7, PABPN1, PAK3, PALB2, PASK, PCDH17, PCID2, PDCD6, PDE1B, PEX11A, PEX5, PHGDH, PHYHIP, PIWIL2, PLSCR1, PNPLA3,
POLE3, POLH, PPFIA2, PRKD1, PRMT2IP, PROZ, PSME3IP1, PTCH2, QRSL1, QSER1, RAB31, RABEPK, RBBP9, RFPL3, RGS7, RHO, RHPN1-AS1, RMI1, RNF40, RNLS, ROBO4, RPIA, RPL22, RPS10, RRP1,
RXRB, S1PR1, SASH3, SEC63, SEMA7A, SENP2, SEPTIN4, SGF29, SH2D1A, SHC3, SKIC3, SLA, SLC12A3, SLC12A4, SLC1A4, SLC20A2, SLC25A28, SLC29A2, SLC35H1, SLC39A9, SLC6A11, SLC6A5, SLCO1B1, SMAD5-AS1, SMARCC1,
SMPD3, SNRNP70, SNU13, SPP1, SQOR, ST8SIA5, STAM2, STOM, STOML1, STRN, SULT1E1, TACR1, TAP2, TBX10, TECR, TGFBRAP1, THAP7, THG1L, TMEM177, TMT1A, TNFRSF9, TNFSF10, TNPO3, TNS4, TOX4,
TRAPPC6A, TRAV8-3, TRMU, TRPV5, TSC22D3, TSC22D4, TTPAL, TUB, TXN2, U2SURP, UBFD1, UBQLN2, UBXN2B, VAX2, VGLL1, VPS11, WARS2, WDR59, WDTC1, ZCWPW1, ZFPL1, ZNF14, ZNF16, ZNF263, ZNF324B

Down-regulated or lower (300):
ADAM19, AGBL3, AGFG2, ALOX12, AMN, AMOT, ANKMY2, ANKRD7, AP4E1, ARHGAP11A, ASIC2, ASTN1, ATXN3L, AVPR1A, BAK1, BAZ2A, BTN2A1, CABP5, CACNB3, CALY, CCR10, CD226, CD3E, CDC20, CEP135,
CHAT, CHRNA9, CIITA, CLN5, CNOT9, CNTLN, COA1, CPLX2, CRB1, CRTAM, CRYBA1, CRYBA2, CT62, CTAGE11P, DDX19A, DDX47, DDX49, DELEC1, DENND4A, DGKE, DIRAS2, DLC1, DNM1, DOCK5, DPY19L1P1,
DPY19L2P2, DTL, DYNC1LI1, DYNLT1, EDDM3A, EEF1E1, EFCC1, EFNA2, EIF3F, EIF4G2, ELK4, ELOA2, EMILIN2, EMSY, ERCC4, ERN1, EXOG, EXOSC1, EXPH5, EXTL3, F2RL3, FAM120C, FASTKD2, FBLN2, FBXO5,
FER1L4, FLJ21369, FOXB1, FOXN3-AS2, FRMD1, GAD2, GAPDH, GARNL3, GLI2, GLRA1, GNAT3, GNGT1, GNPDA1, GP5, GPR173, GPR45, GPR75, GPR85, GRIA4, GRIK4, GRIN2D, GSTM2, GTF2H1, H1-5, H2AC16,
H2AP, H3-4, HABP4, HEXB, HIC1, HOXB8, HR44, HTR1B, HYAL3, ICAM1, IER3, IFNA1, IFNA8, IFNAR2, IGHV5-78, IHH, INPP1, INSL3, IST1, ITGB3, IVNS1ABP, KBTBD4, KCNH1, KCNV2, KDM3A,
KDM5A, KHDC1L, KIAA1654, KRTAP4-7, LAMB4, LARP4B, LCOR, LEP, LGALS8, LINC00328, LOC100507164, LRIT1, LSM14B, LZTS1, MAGEB4, MAP2K4, MAPKAPK2, MCHR1, MLPH, MLX, MNAT1, MPL, MRPS18C, MST1R, MUC5B,
MYEF2, MYO3A, N4BP1, N4BP2L2-IT2, NAV3, NCKAP1, NCSTN, NEIL1, NELFE, NEUROD1, NIN, NLGN4Y, NME8, NOL10, NPAS3, NPR2, NSFL1C, NSUN6, OAZ2, OCM2, ONECUT1, OPRM1, OR1G1, OR7C2, OR7E19P,
PAQR4, PAQR5, PAX3, PCDHB17P, PCIF1, PDC, PDE6G, PDS5B, PDYN, PEF1, PIAS3, PLA2G2E, PNMA2, POLR2J, POMZP3, PPIAL4A, PPP1R12A, PPP1R2C, PPP1R37, PRICKLE3, PRMT8, PRP4K, PRPSAP1, PRRG2, PTBP1,
PTPN12, PTPRJ, PYGO1, RAB15, RAMP3, RARB, RASA3, RBMXL2, RHOBTB2, RINT1, RLF, ROR1, RORB, RP2, RPL13P5, RPL19, RPL23A, RPL27, RPLP1, RPLP2, RPS13, RTF1, RUNDC3A, S100A10, S100G,
SAA3P, SAE1, SCLY, SCN11A, SCN3A, SCRT1, SCT, SERTAD2, SH2D3A, SIAH1, SLC10A3, SLC25A17, SLC25A30, SLC35F6, SLC5A6, SLC9A3, SLC9A6, SMG7-AS1, SOHLH2, SOX30, SP2, SPANXC, SPATA6L, SPC25, SPIDR,
SPRED2, SPRING1, SPTA1, SRPRA, SRY, SSR2, SSRP1, SUV39H2, TAF6L, TAFAZZIN, TAS2R14, TBL1Y, TBX4, TCL6, TCP10L3, TEF, TES, TFDP3, TFPT, THAP11, TINF2, TMEM160, TMF1, TMOD2, TNFRSF21,
TNFRSF4, TP53AIP1, TRBC2, TRPC5, TTLL4, UBE2A, UBXN7, USP11, USP27X, VDAC1, VENTXP1, WAC, XRCC6, ZBTB33, ZFP64, ZFY, ZNF205-AS1, ZNF257, ZNF35, ZNF407, ZNF440, ZNF609, ZNF749, ZNF75D, ZNF814

Gene list: BTK knockdown 96h HT29
